Organism: Homo sapiens
Source: CM4AI KOLF21J CRISPRi Gene Perturbation Atlas, Harmonizome

Up-regulated genes (253):
ABCD1 ABO ADAMTS1 ADRB1 AFAP1L2 AMPD3 ANGPT1 APOD APOH AQP8 ARMC2 ARSF ASTL AZGP1 AZU1 BAAT BFSP2 BHLHA15 BMP3 BMP5 BTC BTG4 C2orf80 C6orf118 C8orf48
CABCOCO1 CABS1 CALHM1 CALM1 CAMK1G CAMK2A CBLN3 CCDC158 CCDC188 CCDC68 CCN3 CCR8 CD200R1L CD3E CD69 CD80 CDX2 CEACAM8 CHCHD10 CHCT1 CHIT1 CHRM1 CIPC CNOT3 COL15A1
CPB2 CRYBB3 CYP1A1 CYP4A22 CYP4F12 CYP7A1 DAND5 DCX DDHD2 DDX27 DENND6A DLD DNAAF10 DNAJB1 DNAJC22 DPPA5 DRAM2 EFNA4 EGR2 ELAVL4 ENTHD1 ERGIC1 ESD ESR2 EXTL1
FBXL15 FBXL8 FCMR FLYWCH1 FMO2 FPR2 FRMD7 GABRG3 GADD45GIP1 GFRA3 GIPC3 GJB1 GLOD5 GLYAT GOLGA6B GP5 GPLD1 HNF1B HNRNPU HOATZ HSD3B1 HSPA5 HTR3D HTR3E IL18R1
IL22RA1 IL2RA KAT14 KCND3 KCNJ8 KCNJ9 KIF3C KLB KLHL31 KLK4 KRT10 LAMB3 LECT2 LGI1 LMAN1L LOC124904411 LOC124906892 LRG1 LRRC10B LY6G5C MANSC4 MAP3K19 MBD3L3 MCCD1 MCEMP1
MDM2 MFAP4 MFAP5 MMP12 MOGAT3 MS4A4A MUSK MYL3 MYPN NANOS3 NCF1 NCOA1 NDRG1 NDUFAF8 NEUROD2 NEXMIF NFAM1 NMUR2 NOG NPAP1 NRGN NUAK2 NUCB2 OR10G7 OR2A14
OR4M2 OR52H1 OR52I2 OR56A3 OR56B2 OR5H14 OR8D4 ORM2 OSTN OTUD6B PAGE4 PATE1 PCDHAC1 PCDHB6 PCDHGA4 PCDHGB2 PCDHGB5 PDE7B PGAM4 PLB1 PLCH1 PLPP5 PMVK PNPLA1 PON1
POU2AF1 PPM1G PPP1R13L PPP2CB PROC PRSS51 PRTFDC1 PSMA8 PTGER2 PTGES3 PTH R3HDML RAMP2 RARB RBP2 RGS4 RGSL1 RNF113B RNF217 RRAGC RS1 RTL5 SCGB1A1 SCGN SIDT1
SLC1A7 SLC22A7 SLC25A45 SLC37A2 SLC7A8 SMG6 SMIM22 SNX31 SPINT3 SPMIP2 SSTR3 STAP1 SV2C SYNPO2L SYNRG SYTL4 TAF7L TAS1R1 TAS2R43 TAS2R7 TBC1D28 TBPL2 TCAF2 TCAP TEX13D
THEM5 TIGIT TMED6 TMEM126A TMEM184A TMPRSS13 TMPRSS3 TMPRSS7 TNFRSF18 TNFRSF19 TRIM25 TRPM8 TRPV3 TSLIG3B TSPAN1 TSPAN19 UFM1 UGT2A1 VCF2 VMO1 WFDC9 WNT11 YARS1 ZBTB42 ZMYND19
ZNF417 ZNF514 ZNF639

Silenced gene: ARMCX2
